# CRCGN015_MCF10A_48H:G01

Organism: Homo sapiens
Source: Harmonizome dataset Carcinogenome Chemical Perturbation Carcinogenicity Signatures
Set type: small molecule perturbation
Association: gene-small molecule perturbation associations by differential expression of gene following small molecule perturbation
Measurement: gene expression by L1000 assay

nifedipine 100.97 um perturbation at 48 h in MCF10A (Carcinogenome)

Increased expression (1000):
PCK2, ARPIN-AP3S2, ADAT1, MINDY1, SDC2, HSPA1A, CNMD, ZW10, GPR162, RBM15B, FKBP6, GPATCH3, CCDC9, LRRC32, ARRB2, ARID3B, PSMC3, SIGLEC9, RARG, TRNAU1AP, DNAH17, LUZP4, TMPRSS6, HOXC5, SERPIND1,
PANX1, CDC50B, NXPH4, RNASE6, PSKH1, ANXA9, CDIP1, NXPH3, CALHM2, EMP2, MMP15, MED9, SERPINF2, POMC, SEMA7A, FST, TUBA8, BARX1, DRC4, SLC68A1, NDOR1, DHRS3, HBA1, HPD, CRYGB,
DAO, ASGR2, GFRA4, HAT1, SLC5A2, MAT1A, LGI2, PCDHGB5, DOK5, RNF25, ZNF136, PRKCE, S1PR5, AARS1, KRT33B, CACNG2, IL23A, KIFC3, ATF3, GDF10, EVX1, PCDHGA9, EEF1AKMT4-ECE2, SLC24A4, PPIL6,
CACNA1F, NHLH1, KRT83, HAO1, OR10J1, ETV7, DNASE1L2, CES1, FAM107A, HMX1, KLHL26, ITIH1, WRNIP1, OVOL1, IPO13, GRK1, OXCT2, MEF2D, OR1G1, INHBC, EFEMP2, DAGLA, EFNB3, VPS11, TPSD1,
PNMA3, ZP2, ACVR2B, HAAO, DNAI4, NGF, HOXD11, PIK3R5, MYO1F, MIER2, FOS, SLC12A3, MYBPC3, PGLYRP4, FBLN2, CELF3, SYP, OR10H3, FARP1, ADAM21, STIMATE, DGKG, POLR3C, PICK1, RHBDL1,
PRMT7, ARL4D, JHY, OR1D2, ST18, VPS50, PTGIR, NYX, CLDN9, MKS1, FGF14, PAX7, TMEM143, CABP5, RGS16, KLK1, PRSS22, RNF122, TMEM8B, DUSP9, FOXH1, HTR1A, HPX, CETN1, RORC,
PRKCG, APOL5, KCNA1, ZBTB48, ENO2, C4BPA, CRYBB1, BLNK, CYP26A1, TNFAIP8L2-SCNM1, TFEB, ITIH3, MAP3K20, TGFB3, PRSS50, HYI, REM1, SGPP2, ANKRD44, ADAMTSL4, TARS2, ACTL8, NFATC4, GPR132, ARHGEF10L,
HSF4, FMO5, TET3, KIAA1614, CCDC71, HAND2, AAMP, TAS2R13, KCNJ5, B3GAT1, SRCAP, ERBB4, STAG3, DFFA, ADCYAP1, MAGI1, NEUROD1, IFT46, KCNH4, CHRM5, MC5R, SDK2, TFAP4, BCL7A, SLC10A1,
ACSM2A, FOXJ2, NDST2, ESRP2, EPHA4, ADAM30, NPFFR1, UCMA, BICRA, RIPOR1, OR7A17, SLC9A3, COPZ2, ICAM1, EIF2B4, CIBAR1, ALDH1L1, MSANTD2, APOL1, GPATCH2L, SAMSN1, RRP9, ACR, PKD1, SHOX,
CLBA1, DRD5, WDR46, PYHIN1, RCL1, CD300A, SGF29, APOC2, NRSN2, PMAIP1, IL22, C1R, CUX2, DDX19B, SLC38A12, CYP7B1, ADAP1, SYN1, SPHK2, CCNP, SERPINC1, FAABTP, ARSA, RFX2, ADAM29,
KLHDC3, TREM2, THBS2, FAM110A, TNF, AMBP, FRY, MTMR10, SIRT6, USP29, PLIN2, CPQ, ZIM3, KCNC1, TRPM2, ASGR1, BHMT, VTN, GPR176, ALX3, HNRNPC, NFKBIL1, SNX27, CAMK1D, SPINT4,
GNB3, MED22, APBB1, MAP3K12, GLB1L, RBM41, PROZ, SLC2A4, TSHZ2, GJC2, BMP10, KRT19, AIPL1, PFKFB1, PAF1, ZIM2, BBC3, TTLL4, ADORA3, NFKBIE, PLCD1, ACSM5, LBP, AJAP1, KDM7A,
LSAMP, SCNN1D, CIITA, CHST4, CPB2, BEGAIN, KLHL18, NEUROD2, ABHD8, KNG1, SCN3A, LOC102724560, CNNM4, PDE1B, HOXD13, IL25, TAAR2, RNF128, CELA2B, TFR2, KRT85, HTR1B, RPGRIP1, IHH, ABCF1,
GNG13, BSN, LHX3, STXBP5L, CHRM2, SH3GL1, AMHR2, COL8A2, CCR8, ZNF74, UPK2, SERPINA1, DNAJC17, ADH1A, MPP2, ATP8B3, SKI, HYOU1, CBFA2T3, PRDM8, CCL16, TMEM223, NR0B2, AMT, GAGE8,
ZKSCAN4, SV2A, AANAT, ADGRL1, GSTM2, IRF5, CFHR5, B3GNT4, GPR173, VWA5A, KIF26B, MAP3K7CL, CCNJL, CAPN10, KCNJ1, PLA2G4A, RASA2, ZNG1A, PKDREJ, GPR3, SIGLEC5, TAS2R3, OR11A1, FOLR3, ZNF221,
CLDN14, GIPR, ITIH2, SPATA6L, ANGPTL2, PLEKHM2, MADD, ASIC4, MOCS1, ADCY9, GABRQ, FCGRT, E4F1, PRLH, ORM1, PLPPR1, PCLO, HTR6, ZNF446, CNNM2, GJB4, NEUROG3, SALL2, CASR, TOLLIP,
ACVR2A, H2AX, CAMK2B, SRD5A2, KIR2DS4, ADAM11, FTCD, SCN4A, CTF1, SPMAP2, TMEM59L, VTCN1, IFT56, SLC22A13, CNGA1, RNF216, ZHX3, LTA, PDGFRA, RAX, FLRT1, DKKL1, PLG, SH2B3, KRT9,
NR6A1, SLCO1B1, DLEC1, MYO16, IL13, FMO3, CERK, KCNE1, CBLN1, TSSC4, ZDHHC4, C8B, FBXO31, GRIP2, WIF1, FGD1, PARD6A, PLSCR2, LIN7B, ILKAP, ZNF688, CD86, SLC12A9, SLC34A1, EMX1,
RCBTB2, CCDC169-SOHLH2, GNAT1, THY1, TBX4, GATA1, GSTM3, NTNG2, GAL3ST4, OR5I1, TLR7, RABEP2, SPTB, POU4F2, GRM5, ZNF835, SHC3, SSTR4, SLC1A7, KLF9, NKX2-1, ADTRP, LRRC41, TSHB, SLC8A2,
GAGE1, KIF3B, PRSS16, NR5A1, SMCP, CARD9, MYO19, HPR, CYP4A11, ALK, CACNA1G, OR3A3, PTK2B, DHX8, DHX57, GCC1, ABI3BP, IFIH1, GPC1, GPRIN2, DPF1, KRT37, CYP4F11, GRTP1, DNAH6,
ACAN, PTAFR, GFM1, CCDC33, CDK3, HSD17B3, MARCHF1, ADORA1, ARMCX5-GPRASP2, GPR12, FES, CEP41, TSNAXIP1, MMP2, CLDN17, CIAO3, PIAS4, BEST2, TAS2R4, CRYBA2, PDZD7, DAPP1, C1QL1, SCRT1, TULP2,
PCGF1, ARHGEF16, TNFAIP6, PTGER1, ABCA4, DRP2, PLEKHO2, KCNS3, AGAP2, CHRNA2, TBC1D17, PGBD5, CLMN, AHR, ZNF710, KIAA0513, CT55, TEC, KIFC1, F9, KNOP1, PRR36, MEGF6, OLFML1, TMEM204,
ZBTB44, PCDHGC3, PCID2, CYP2E1, LOC102724652, PDE4A, SIGLEC6, ABL2, CD40, SEPTIN5, CCDC28B, SNAPC4, EFNA2, SCGN, ACSS3, ZNHIT2, PPFIA4, HHLA1, ST8SIA5, WSCD1, CCDC106, CINP, BHMT2, CD33, ZNF507,
AHSG, MATK, ODAD2, PCDHGA11, ATP6V0D1, GPR15, WNT11, ZPBP, ETV3, SARS1, OPRD1, FGR, RFX1, KRTAP5-3, ZBTB3, ANKRD34C, CPLX3, SHC2, NHERF4, CARD14, SLC43A3, G6PC2, PMFBP1, STARD8, RMDN3,
GP9, ZNF175, MAP3K8, ITIH4, PHKG2, DENND2A, OVOL3, B3GALT4, SNAPC2, HINFP, PLTP, SPATA7, GHRH, ZNF701, COXFA4L2, NAGA, LYPLA2, DDO, ZNF91, GRIN2A, LRRC15, MLLT1, PEX14, PLEKHH3, SLC35F6,
CCR2, LRRTM2, MAP4K2, NELL2, RAB36, C8A, OR7A5, UPB1, MNX1, CCDC177, OR1D4, ICAM5, CPLANE2, SLC38A7, LOC124900388, SERPINA10, OPLAH, MMP19, PPL, CORT, NMBR, XYLT1, TF, DIPK2B, SLC2A14,
TMEM53, FOXC2, TLL2, NPY4R2, DRD2, SEPTIN4, FRMD1, P2RY6, TREH, ORM2, PAPPA2, COL6A2, OR2H1, TLR1, ITGB2, CACNA1E, CPNE2, RASAL1, PCDHGA8, CER1, PAH, CNGB1, IL10, TREX2, KIR2DS2,
MTSS2, SARM1, CX3CR1, ONECUT1, RTL8A, DNAI1, APOA2, CYB5R2, CSF2RA, GC, SFMBT1, FAAP20, SRF, MASP2, VGLL1, SHANK1, IFT140, GBX1, AGO1, SPATA17, ARHGAP24, PROX1, IP6K1, SLC16A8, TFIP11,
MAPK8IP2, VSIG4, HROB, LGALS13, CALCOCO1, FNDC8, LOC102725023, ELAVL3, DNAJC11, TDRKH, PLGLB2, UNC5C, SLC17A7, IL1A, TTC21B, DMPK, AQP8, NPBWR2, GCM1, FBF1, SLC7A4, ELMO3, CCDC86, MYO9A, OPCML,
RANBP3, PLCXD1, IL9R, CYP2C8, PHKG1, KLHL11, GRM4, DEAF1, LIM2, SMOX, MPPED1, GNAT2, ETV2, TUT1, TSGA10, AIF1, DRC3, NCR1, CEP164, GMEB1, TMEM45A, KRT35, DYRK1B, ABCA6, SPRY4,
OR10H2, HNF1B, TNFRSF11B, LINC02210-CRHR1, LAIR1, MYD88, HOXC11, GPR137, GRIA4, GRM2, TAS2R16, CCDC134, RAB43, PCDHA6, PACSIN3, KMO, NUDT11, ZNF557, UGT1A10, ARC, CYSLTR2, CYRIA, CUEDC1, GLI2, CYBB,
ING4, AMOT, DCAF15, BAIAP3, STRN, WNT6, STK10, TLE6, RPS6KA4, FAT2, EMILIN1, ELP4, BNIP1, MAGIX, GRIK3, TNFSF8, EXOC6B, GPR31, NKX2-2, KIAA1549L, BRD9, BNIP3L, RTP4, SLC18A1, ZNF629,
KCND1, AGTR2, NCAPH2, TEX15, GRID2, TRIB1, COQ8B, SOX21, CA6, IL7, ASIC2, IL10RA, ATG13, PTPRD, SLC34A2, H2BC6, ZNF197, FZD1, ZC2HC1C, E2F1, CPTP, THOC1, NXPE4, TCF15, ZNF26,
RANBP10, TRHDE, SHH, RIMS1, CBFA2T2, CFHR2, KIR3DL1, EFR3B, IRF9, SARDH, SOCS2, LOC107987479, PPP1R3C, GABRD, ZNF671, NPHS2, CYP3A7-CYP3A51P, ARHGAP22, CLEC5A, RAB4B, SCN2A, TRIP11, GPR25, BYSL, VAV2,
OR2S2, TYROBP, SLC6A1, ITGA8, TRPV5, RDH16, GNA14, UTS2, DDX51, KCNJ9, AMH, SLC1A2, NPPA, AQP9, ETV6, RAB26, SLC66A2, SLC6A5, SPON2, EMC10, MAGI2, TMC7, CCDC15, FSHR, HIC1,
REEP2, CACNA1C, PLA2G4B, APOBEC3G, GRK4, NALF2, UBQLN3, RAB15, B3GALT5, TMEM265, FBXO41, BRS3, PITX3, OR2C1, TGM5, NRL, SLC6A12, TBX5, TMEM39B, MRPS18A, S1PR2, GUCY2F, CNOT3, HILPDA, TMEM176A,
UMOD, RAB8B, NEK11, ALOX5, GHRHR, PADI2, UBFD1, VAC14, CADM1, SWAP70, CUL7, SLC9A5, CLCN2, ZNF668, ST3GAL2, BMP5, HBG1, THRB, TLN2, CCR1, FUT5, CRYBA4, SIGLEC8, PTPRN, EDA,
ST3GAL1, ZNF132, MAD2L1BP, CLXN, ANO2, PPAN-P2RY11, OSGIN1, F2RL2, CABP1, DIAPH3, ZNF778, STMN4, BZW2, PAX1, AGK, OBSCN, PDHA2, MPIG6B, ZFP37, MAPK11, DNAJA4, ZNF154, GJA3, HLX, CHD6,
GTF3C5, SMUG1, TTC9, NCKIPSD, KIR3DL3, ARHGDIG, CENPO, GEMIN8, DNAH2, APOB, ZBTB17, BAAT, DNALI1, CACNG4, BBS9, TM4SF5, HPCAL4, NOL3, TAGLN3, TBCEL, GRAMD1C, JAK2, LYL1, NPFF, LIN37,
GFOD2, NCR2, DGKQ, TLX3, CD2BP2, CAMKV, MYBL1, ZNF324, CFB, ZNF219, ANGPTL3, OR7E24, NAA11, OR12D3, ASCL3, ZNF423, GABRB2, SAGE1, RAD54L2, CCT8L2, MMP27, PCDHA10, SSTR3, SNN, ABHD6

Decreased expression (1000):
ANXA3, SLC25A46, LRP10, MSMO1, OAT, IARS2, ACOT9, PSMG1, KIF14, ZDHHC6, UROS, PSMD10, TARBP1, PCBD1, MYC, BLVRA, XPNPEP1, SLC35F2, PCNA, NME2, ASAH1, RAI1, PIK3R4, PLK2, PYGL,
SHOC2, ADI1, NHP2, LDHD, FKBP3, PRPS2, VDAC1, YME1L1, RBBP7, MEMO1, G3BP1, ELOVL6, CCDC6, RPS29, JPT1, ECHS1, PUF60, TIMM9, ARL6IP5, ACTG1, ANXA7, COMMD3-BMI1, PCMT1, PDCD6IP, NDUFB1,
MRPS16, UQCRQ, MPZL1, UQCR11, MRPL33, NDUFA3, LGR4, GFUS, SKP1, GYG1, CCNI, LAMP2, CNDP2, MICA, TMSB4X, SNRPE, PRPF39, CTNNAL1, SLC39A6, NOLC1, ANXA5, RPL36, NIT2, UBA3, RPS15A,
UQCRFS1, SEC23A, COMMD3, KPNA2, DNM1L, WDR11, TMA7, EXOC1, MGST3, KRT10, PFDN1, DCK, LUC7L3, RTCB, SMC4, SMYD2, DCTN3, SUCLG2, CMPK1, TGFBR2, INTS13, DCBLD2, DECR1, SUZ12, TMX1,
TOP2B, ALDH18A1, MGST2, TUBB6, TSPYL1, RGS2, IMPDH2, KRT14, BCL10, EMC6, TSNAX, SLIRP, VPS28, ETNK1, KCTD3, RPL30, SACM1L, YTHDF3, AKT1, GOLM1, SLC25A3, COX7A2, COMMD1, C1QBP, HNRNPF,
GOLGA6L9, CAMLG, RTRAF, RCOR3, WSB2, SRSF2, TSPAN3, PPA2, LYSET, GOLGA7, COX6B1, HACD2, ATOX1, SSR1, STOM, LSM1, RNPEP, NEK9, CCT6A, DNAJC9, NUP43, GALNT2, RPS26, RPS12, ALDH9A1,
ATP5F1C, RPS13, PIGH, CCNA2, NDUFA1, TERF2IP, RPS27, DDX46, NDUFA7, GALNT15, TMEM131L, RUVBL1, PGM1, RDH11, YAP1, PPA1, SLC30A9, ATP5PF, MTPAP, AKAP11, SEC23IP, CAVIN2, ISCU, CSNK1A1, CDC123,
SLC22A5, IARS1, PDZD8, HDAC2, ORC6, HINT1, MTMR6, PIGG, MRPL12, COCH, VMP1, SUMF2, RPL13A, CHSY1, WDR1, PARP4, RPS8, ITGAE, GCSH, MAN2B2, COX7B, TIMM13, LRBA, TFB2M, MRPL23,
RPS4X, TOM1L1, COPZ1, DDX5, CDKN3, ATP13A1, TAX1BP3, XPO1, PCYOX1L, VPS4B, FNTA, G3BP2, DHX29, LGALS3BP, TMCO1, ATP5F1A, CCT3, NDUFS4, APPL2, ATP5MF, IDE, CSK, RPLP1, NEK7, RPL39,
MRPS33, POP5, UCK2, KANSL1, UBXN8, CNIH1, CD24, ARL10, DTL, COX5A, F2RL1, ENOPH1, TBC1D4, TMEM14A, PRDX4, KBTBD11, PEBP1, CDC20, TENT5C, ARGLU1, SMAD2, MRPL3, NUDT18, MTDH, TXNDC5,
LDHB, COMMD8, SKIC8, KIF23, GRSF1, ADPGK, USO1, CCNG1, IDI1, MRPS7, CHCHD3, SRSF9, SLC25A5, PJA2, ERLIN1, RPL9, RPL32, ATP5PD, RPL27A, YARS2, PTGES3, NUCKS1, ATP5MJ, FASTKD5, CD96,
OXA1L, UBB, INPP4B, OXSM, MPC1, NT5C, RPS6, RPL23A, TMEM135, ADO, RPLP0, BDNF, TIA1, CD46, TSPAN14, PPCS, COX15, DMAC2L, RPL41, MAGED2, DENND10, MRPL58, ALG8, SKIC2, RHOT1,
DCAF6, ARPP19, CD151, CXCL13, PAICS, STMN1, B2M, PRKAR1A, STAMBP, S100A9, LSM8, UQCR10, COX7C, EEF1A1, VRK1, HSD17B7, CAP1, COX8A, NDUFB6, NCK1, RPS17, HNRNPA2B1, FABP5, RPL37, WAC,
CTSL, NCBP2, ATP5ME, MIDEAS, POTEF, YWHAB, SCAND1, RPS19, SMPDL3A, RPS7, APOO, CAPZA1, SACS, NME1, TPT1, ABCE1, ATP5PO, ATP5MC1, CLOCK, FRS2, AFG3L2, SLC25A36, TXN2, SKIC3, DYSF,
ATP6V0E1, UPF2, DYNLL1, TMEM184C, BCLAF1, RPS27A, UBP1, SLC52A2, ABI1, SERPINB6, PFKP, EIF4EBP3, GNAI1, RPS18, MCUR1, RPS3A, IL18, NDUFA8, SAR1B, PGRMC1, RANGRF, LARP1, FASTKD3, UFM1, DDTL,
POLR2B, MMP24-AS1-EDEM2, CKS2, RPL35, BTN3A2, KHDC4, CUEDC2, COPB1, CLNS1A, PALS1, SEMA4D, EPRS1, OSTM1, SET, DMXL1, RPS27L, PEX3, ORMDL2, CLTA, RPL12, MEX3C, IMPA1, MAPK9, RPL6, TM7SF3,
ERH, CMC2, SOAT1, C2CD5, TMEM168, UTP20, CD320, CHPT1, RPS23, ZMPSTE24, TSPO, MRPL39, COQ2, TCEAL4, SNF8, NPY, CLK4, LYPLA1, HSD17B12, CD81, ADAM10, FAM53C, UTP3, RPL17-C18orf32, PDSS1,
DSG2, TPX2, BACE2, ANKRD17, GLB1, IGBP1, RPS21, RPL7, TUBA1B, ZDHHC24, SRP72, STX17, SLC26A2, FIS1, DEPDC1, ACTR10, AP5M1, PPP2R2A, KIF5B, CGGBP1, PLA1A, SF3B5, TEFM, H2AZ1, PRDX5,
MBNL1, ZC3H7A, SLC44A4, RPS10, CAPN7, ASAP1, SH3D19, TBCB, ZBTB11, PITRM1, UBC, GRINA, RNASE7, BCAP29, KCTD9, CS, S100A3, COX5B, ZNF189, ARF4, DBR1, RPN2, ATP1B3, DDHD2, ZNHIT3,
ESD, GGNBP2, FSTL3, HNRNPH2, SERBP1, CDC42SE1, OSBPL9, NUBPL, BUB3, XYLT2, SPCS1, PPIP5K2, NPR2, RABGGTB, NDRG3, UQCRC2, HNRNPR, SPATA20, ANP32E, NCOA4, ZWILCH, WAPL, PBK, ATP5F1D, ARL4A,
KIFBP, KIF20A, TMEM50A, SRSF3, CHMP7, PIGB, CTSB, LAMB1, GALNT1, H3-3A, CDK1, CIRBP, NDC1, SEH1L, ANAPC5, PTGDS, ACTR1A, ANAPC15, RPS24, EXOSC8, SCML2, HSD17B10, CREG1, LAPTM4B, RPS6KB1,
RSAD1, RETSAT, SECISBP2L, RPL7A, RANBP9, CAPNS1, VCP, SLTM, MOAP1, STIL, SELENOW, CAV2, CASC3, RPL21, GTF2A2, YTHDF2, EDF1, SLC27A2, GNG10, POLR1A, HNRNPAB, KIF2C, C1GALT1C1, RFK, SNRPG,
RPS16, SCYL2, YIF1A, TOMM6, RNF11, USP33, ATP5MC3, MED23, LANCL2, CENPN, RPL27, SOD1, PSMA4, HSP90AA1, ACBD3, ASH2L, TACC3, TCERG1, SERPINB1, WDR6, SIGMAR1, SPOP, SEC16A, PITPNM1, RABAC1,
RBM6, MELK, CBX3, PDCD4, CLINT1, TMED7, SLC35A5, LOC128125822, TRAM1, CLPX, JMJD1C, RPS2, TJP1, CDK4, PDCD10, MAD2L1, TIMM23, SEC11A, CACYBP, RPL18A, TRIM37, CLTC, BTBD1, AKAP10, EAPP,
EIF4E, STN1, NDUFS1, NAA35, DCTD, APEX1, PPIA, LSM7, NME4, GHITM, ABRAXAS2, CYTL1, CKAP2, RPS11, DLGAP3, TMEM165, HMGN1, CD58, OXCT1, SLC6A15, ADRA2A, NDUFC1, LAMA5, GTF2H5, TMSB10,
TMEM33, NSMAF, MAGED1, NEDD4, AVPI1, GOLGA8A, CRTAP, GMDS, ETFB, STAT1, DGKH, REPIN1, RPL4, TMED3, EMC8, UBE2A, ATMIN, POLA1, PTGES, PLAC8, LSM4, ARPC3, MISP, CSTF3, PALM2AKAP2,
WDR82, SEC24A, WWTR1, RALB, PALLD, ATP5F1B, TUBGCP5, KRT81, INTS12, SEC31A, ZBTB35, SRPRB, ASB9, NELFB, LSM2, HACD1, FARS2, OXLD1, DMAC2, ECD, RNF4, ZNF207, KIF18A, HNRNPDL, MRPL34,
CAB39, BBS4, ACSL3, SPTLC1, PPP6C, SLC39A4, DARS2, MIS12, EXOC5, TBCA, TARS1, PSMD8, RPL36AL, DPY19L4, COX6A1, DYNLRB1, POLR2I, PDHA1, SUB1, MRPL19, PPP2CA, CCL21, RNF103-CHMP3, GP1BA, RPLP2,
UPF3B, THEM6, SDHAF3, SPRR1B, RPL8, GNG12, DDX42, TMEM147, ADNP, BICD2, GRHPR, PFAS, MORF4L2, TAF7, EIF4B, CSE1L, EPPK1, ECI2, CRY1, RPP25, TXNDC9, ATP5F1E, RPS6KC1, NDUFB11, RBM3,
ZBTB24, SGCB, GCNT3, GATD3, CTPS2, GNB2, PFN1, LARS1, KPNA3, PARP1, MAP1LC3B, NT5C2, PTDSS1, POMGNT1, RPH3AL, CTBP2, NEFH, KPNA4, AUH, RLIM, BIRC2, CENPX, LETMD1, RPL26L1, CYCS,
SLURP1, CEP170, POMP, GABPA, RPL36A, TZMP1, MSRB2, SMTN, MAT2B, NDUFB3, CSGALNACT1, STK26, COL17A1, IKZF5, CNPY2, MRS2, DGAT1, ATP6V1G1, FLNA, JTB, APRT, ZMYND11, THOC7, PLA2G2A, SMIM10L1,
HLTF, MICU2, NPLOC4, SREK1, PCDHB11, TBC1D19, FBXW4, SECISBP2, ATP6AP2, GPD1L, PRDX1, WDR37, CDK6, GAPVD1, PON2, UCKL1, TOR1AIP1, ATF6, CNOT7, SSR4, DNAJC1, ELOF1, ZNF302, GUF1, UBL5,
RPS15, STOML2, CISD1, LAMTOR2, CTSC, VPS26A, TM4SF1, CNRIP1, LRRC59, DAZAP1, CAPZB, RPL3, CEP55, POLG2, NOAZFP, ERBIN, PABPC3, CDK7, METTL9, RPP38, TBP, ASF1B, SLC35D2, MSX1, FKBP11,
TMOD3, OAZ1, LIN7C, FAM20B, MRPS15, CD164, BCL7B, PAFAH1B3, UTRN, NEK2, DUS1L, DENR, BMPR1A, ASCC3, FRAT2, SAMM50, CHUK, ARMC1, RBM23, GLOD4, PRP4K, AMZ2, YTHDC1, TSPAN8, TUBA1C,
MICAL1, TMEM38B, TIMM17A, NUP54, MBNL2, CCDC90B, DCTN4, BAG3, RPL19, EIF1, PTPN11, STAM, SMG8, PPM1H, NNT, HNRNPK, YAF2, SUV39H1, CHMP5, ANO10, ZNF146, SF1, BECN1, RPP40, CAPZA2,
RNF38, VDAC3, DHRS7, AGPAT5, TOR1AIP2, TCTN3, LAGE3, NEMF, DTD1, RPL14, TWF1, BPNT2, PLCB4, PPIC, RNF167, ATP13A2, JADE1, BAG2, BMS1, CYFIP2, COASY, TRAPPC8, PLAGL1, PPP1CC, TMEM87A,
PGLS, PIR, PRKAG1, HMGB1, SNRPF, NARS1, GALNT10, MZT2B, LAS1L, NDUFB2, RBM42, R3HCC1, TPGS2, TAC1, NDUFS8, CRLF3, CHD1, IL6ST, COL4A5, ACTR3, CDK2AP1, ADRB2, NDFIP1, TTC19, SLC41A3,
ARPC5, SF3A1, RSU1, CHCHD2, SCRIB, TXNL1, TRPC4AP, DSN1, EBNA1BP2, ARPC1A, NMU, TM2D1, MKI67, SYCP2, DLGAP5, ARL5A, EGFR, PRMT5, ANP32B, RAB5IF, CCL18, CRK, CDPF1, TRAPPC12, TMEM258,
DHRS11, ALDH3A1, PHB2, RBBP4, HSPD1, GRB14, POLR2H, CLIC4, NDUFAF1, ZC3H11B, TAC4, EHBP1, NR2F2, LMAN1, FHIP2B, ARPC1B, SPDL1, RSRP1, DKK1, SLC16A6, VAT1, PRPF8, SYNGR2, SNRNP25, TOMM20,
IL2RG, NPC2, HNRNPD, SDHC, PCLAF, EZH2, MDH1, SIRPG, MARCHF7, EIF4A1, UBA2, RAN, LPGAT1, EIF3A, RBM14-RBM4, PAQR3, EMC7, CCL19, PPP3CB, MLANA, SNX6, KDM3B, HSPA4L, RACGAP1, DET1
